# BRD-K02216544_3-cyclohexyl-6-[4-(2,3-dichlorophenyl)piperazin-1-yl]pyrimidine-2,4(1H,3H)-dione_HEPG2_6.0_h_10.0_um

Organism: Homo sapiens
Source: Harmonizome dataset LINCS L1000 CMAP Signatures of Differentially Expressed Genes for Small Molecules
Set type: small molecule perturbation
Association: gene-small molecule associations by differential expression of gene following small molecule perturbation
Measurement: gene expression by L1000 assay

Increased expression (69):
KLF10, GPNMB, TSPAN13, LPAR6, NIBAN1, KLHL7, HDAC9, XIST, FASTKD5, CMC2, C1orf54, PRR7, CYP51A1, LCN2, PCIF1, OLFM4, ETS2, CKB, IFRD1, CXCL14, ENPP2, MLF1, FBXO11, HSPA13, GUK1,
PAPOLA, KRT6B, LEPROT, SLC12A2, SERPINF1, HMGCS1, TGFBR2, ZNF91, EZR, CD59, HIGD1A, SFN, BCL2A1, SPARCL1, SLIT2, UGCG, ARPP19, KCTD12, GSN, RAB11FIP1, SDC2, PLEKHF2, TBXA2R, ATP1B1, CETN2,
CCK, TIMP3, IGF2BP3, GPM6B, EMP1, ATF3, MKRN1, NUP98, CD46, MAFB, TXNIP, TUBB2A, ZNF589, CD24, S100A8, DDA1, CENPN, CLDN5, IDI1

Decreased expression (86):
PAPSS2, NUP62, POLG2, CDK19, BASP1, TIMM9, MGAT2, FOLR1, TOP2A, DST, HOXC6, PDE4B, 1060P11.3, IGHD, CCNF, TASOR, TCERG1, CD55, ABLIM1, ANKRD17, NMT1, PDE10A, KRT7, KIF18B, MBNL2,
BAZ1A, RUNX1, APPBP2, UBE3C, ATXN1, TRAK2, ZNF451, GSAP, TIA1, PLAC8, IRS2, CRK, MACF1, CDKN1B, MYCBP2, IGL, RXYLT1, PPFIBP2, FNDC3B, ZMYM4, LGALS8, PLEKHA5, SRSF6, GATM, ANKRD28,
LOC100505650, TLCD3A, ADM, TCF4, AQP3, CEMIP, DHRS2, TFPI2, ANKRD10, LARP4, RPL31, NT5E, MALT1, PRKCA, CEMIP2, LYST, KIF14, N4BP2L2, BRCA1, CA2, MTDH, ANKRD36B, AK2, DPYSL3, RAB31,
VCAN, PMS1, PDS5A, C2CD2, GLS, PLAAT3, PXDN, SERPINE2, SPG11, ELANE, STAR
